SHC4
Homo sapiens, Harmonizome dataset LINCS L1000 CMAP CRISPR Knockout Consensus Signatures

SHC (Src homology 2 domain containing) family, member 4.  (NCBI Entrez Gene Database, 399694)

Link: https://ncbi.nlm.nih.gov/gene/399694
Set type: gene perturbation
Association: gene-gene associations by differential expression of gene A following perturbation of gene B
Measurement: gene expression by L1000 assay

Increased expression (250):
DNMT3A, PUF60, PROM1, ASS1, MT1X, DLK1, AKR7A2, TNNT1, G0S2, EEF1A2, PDGFRL, COL14A1, MDK, TSPYL5, OLFM4, DPYSL2, LY6E, NEFH, QPRT, DCN, ANKRD11, ISLR, SCUBE2, RAMP1, RTN2,
CRABP1, MT1F, CYBA, SYNGR3, COL6A2, PDE4A, TUBA1A, ECM1, CDC20, ZNF423, LGALS1, CCL20, COL16A1, ISYNA1, PCOLCE, STC2, LDLRAD4, ITM2C, KRT19, CLEC11A, CRISPLD2, CLEC3B, SCPEP1, MMP7, TPPP3,
FBLN1, MT1G, PDLIM5, SLC39A4, MXRA7, SRPX, LCN2, ATP6V0D1, SPON2, OGN, THY1, ARPC1B, LTBP4, ACTA1, MICAL1, CHKB, TNIP1, MLF1, IRF7, NEFM, UPP1, SULT1A1, SPINT1, UCP2, GPX7,
BIN1, PDLIM2, GPM6B, MT1H, PLXNB2, TAX1BP3, RORA, ASPN, SIDT2, ELK3, NOTCH1, WDR45, DACH1, PENK, GRINA, NPY1R, EXOSC4, HEPH, FBLN2, VAMP1, TMX4, PIM1, PTN, SULT1A2, ANK2,
ANXA4, LAMP5, SIGIRR, EIF4E2, AHCY, C14orf132, ARID4A, GOLGA8H, RABAC1, ADRM1, PNMA2, GSDME, ZGPAT, DBN1, PLBD1, CXCL14, SCAND1, PLEKHA5, IGF1, NUDC, PNMA8A, FLNC, EMP3, TUBB2B, TBCB,
VCAN, HSPA1A, IL17RB, DES, EGFL6, MAP9, SMAD3, GUCY1A1, LTBP2, KRT8, AP2A2, WTAP, MAFB, HSPH1, EEF1D, BOP1, DGAT1, SORBS3, DCLK1, FRZB, FTH1, NPDC1, PDGFRA, TAC1, LGR5,
GNAS, RAP1GAP2, OBSL1, TAGLN, LAMC2, KIAA0930, PGLS, RPS4Y1, LEFTY1, SCG5, PPIF, NRIP3, POU2AF1, SERPINF1, CRIP1, CYP4B1, KLF11, CKM, SMAD7, S100P, SFRP4, CFB, TNNC2, TXLNA, TCF25,
AEBP1, MT1HL1, TCIRG1, NOSIP, EPS8L2, COL9A3, MNT, RASGRP2, OSR2, FBXO2, PRR13, CD79A, SMTN, PBLD, COX7A1, NT5E, MAPKBP1, SEMA4C, CHFR, TUBA4A, STK26, OPLAH, NBL1, EDNRA, KLHL41,
FKBP9, AMPD2, CCDC69, DDRGK1, HERC5, RBM34, TNFAIP6, NXN, INAVA, ZFP36L2, PDZRN3, CTSK, PRKCZ, NDUFV1, VPS51, MAGED1, ELN, CHRDL1, CCL21, HIP1R, UGDH, CCND2, MT1E, FILIP1L, ZBED1,
MAF, HSF1, ARPC4, PABPC4, PEG3, ABAT, EIF6, ECM2, GUSB, BANP, LAMB3, CHST15, RNF19B, ITIH5, XYLT1, CLDN3, SERPINH1, ADD3, TNFRSF1B, SIKE1, GREM1, AGT, EMILIN1, TCL1A, FAM110B

Decreased expression (250):
CXCL10, CXCL9, TM9SF3, EXOC5, SRSF1, CXADR, SCARB2, SNX11, ZDHHC6, ABLIM1, CA2, ADAM10, CD2, TGFBR2, MAP7, GBP1, CASP2, GNA13, MED1, CD164, CXCL11, TNFSF10, CCNA2, DKK1, CLEC2B,
RHOBTB3, MARCKS, DCBLD2, GTF2I, AIM2, TMOD3, LMAN1, CSTA, CCR7, CARMIL1, ITGA6, PAICS, MYOF, S100A2, YIPF5, NUDT21, NELL1, NNT, RHOA, CEP55, HACD3, CBX1, GALNT6, MMP12, RDX,
EML4, CD59, GLUL, SNAPC3, ID1, IFI44L, SLC39A9, EDEM3, TFEC, PPARG, ELL2, CD40, ME2, SCAMP1, TNFSF4, CANX, PCLAF, NDFIP1, TAF9B, SLC26A2, TMEM14A, ALDH1A1, IDO1, ZWILCH, IFRD2,
SPINK2, TMEM14B, RPRD1A, HOXB7, COMMD10, GBP2, GTF2A2, ACTB, PSMA3, ERAP2, ZBTB38, PBK, CAV2, ACP6, PDE4B, NDUFB6, CLIP1, CAPRIN1, ADAM28, LAMP3, SPTSSA, MBTPS2, CYB5A, NTS, TMEM230,
ID2, GIMAP5, NPR3, IPO7, CHMP5, RAD23B, NMD3, GCA, ANXA1, CAPN7, BEX3, CSF2RB, ASAP1, CCL14, TSPAN6, PSMD10, POLG2, CLDND1, MAT2B, PALS1, ATG5, TFDP1, PSMB9, SGPP1, CD46,
ATAD2, MOCS2, TLR4, NCK1, STAT1, KCTD20, MRPL42, DLG1, CA9, PEX3, ALDH6A1, HCP5, GPHN, KPNB1, BCL11A, EPAS1, IL6ST, IL18, CLEC5A, SMAD5, TXN, ABHD17B, COG5, SPRR3, HS3ST1,
MAP3K2, AGPS, HMGCS2, KCNN4, IARS1, RAB32, GPD2, RALB, KIF20A, MRPL36, CD1E, UBA6, CPD, CCT5, MCTP1, CD48, RDH11, PRB4, NPL, HIPK3, HSPD1, MRPS16, TARBP1, DNAJA3, MPZL2,
SET, ANO10, PRIM2, ANKFY1, SERPINB3, SHTN1, AP1S2, POT1, SLAMF8, IDE, PHB1, MAGT1, HOXB6, CITED2, FABP5, AUTS2, DARS2, STATH, MTARC2, KIF11, ASF1A, MCL1, TUBGCP4, C1QA, CCDC6,
ARPC5, IKBKE, DYNC1LI2, GPR37, LCP2, ATP5F1C, CD163, SLC1A3, PLEK2, ELK4, KRCC1, MAP3K5, RNFT1, SLC39A8, PEA15, MGST3, BTG3, RSL24D1, RAB14, TMEM168, TMEM260, LYZ, ZMYND11, NPM1, SCD,
IL2RG, ADAMDEC1, FCER1A, CCR5, FNTB, ENSA, FYB1, ADGRE1, NR2F2, CHM, KIF1B, UTRN, UPK1B, IREB2, ITGB3, COL4A2, RGCC, TSC22D1, ADPRM, FBXW2, COX7B, ITPR1, TMPRSS4, MNDA, RPL14
